# BRD-K37687095_AZD-8330_A549_24_h_3.33_um

Organism: Homo sapiens
Source: Harmonizome dataset LINCS L1000 CMAP Signatures of Differentially Expressed Genes for Small Molecules
Set type: small molecule perturbation
Association: gene-small molecule associations by differential expression of gene following small molecule perturbation
Measurement: gene expression by L1000 assay

Increased expression (120):
1060P11.3, ABHD4, ABLIM1, ACKR3, ADIRF, AHNAK, ANXA4, AQP1, ARL6IP5, ASS1, ATF3, BBOX1, BNIP3L, BPGM, BST2, BTG1, C6orf62, CAT, CCNG2, CD93, CD99, CLEC3B, CLU, COL1A1, COL9A3,
CRYAB, CTNNA1, CX3CL1, CXCL14, DAZAP2, DDX3Y, DEPP1, DST, DSTN, EFEMP1, EFNA1, EPB41L3, FLRT3, FNBP1, FNBP1L, FOLR1, FOXO4, FXYD3, GABRP, GADD45B, GDPD5, GLS, GPR137B, GPRC5B, HBB,
HLA-C, HLA-E, HLA-F, HLA-G, HMGCR, HMOX1, HOXA5, IFI27, IL32, IRF6, ISG15, JAK1, KLF6, KRT14, KRT15, KRT17, LAMA3, MAF, MAOA, MAP7, MXI1, NBR1, NCK1, NDRG1, NFIL3,
NREP, NUPR1, OPTN, PDCD4, PDGFA, PDGFC, PDGFD, PDZK1, PDZK1IP1, PIK3IP1, PNRC1, PSMB8, RAB11FIP1, RAB9A, RASGRP1, RASSF2, REG1A, RETREG1, S100A10, SDC4, SELENOP, SERPINA3, SERPINE1, SHTN1, SIDT2,
SKAP2, SLC1A4, SOX4, SPARC, SPINK2, SPINT2, ST6GALNAC2, STAT3, SULT1A1, SYNGR3, SYNPO, TAGLN2, TAX1BP3, TMT1A, TRIM29, TSC22D3, TSKU, TTC39A, VAMP8, YPEL5

Decreased expression (140):
HJURP, MEIS2, EREG, NR2F1, G0S2, SYT1, IGFBP4, CCL19, TSPAN8, ZWINT, GINS2, PHGDH, CDT1, ENC1, RPIA, COQ8A, HMGA1, HMGA2, ETV5, MCM4, NAV3, BCHE, CLGN, RRP15, IFRD2,
CTNNAL1, ST3GAL5, DUSP4, CDC7, LMNB1, RFC2, PTPN12, NEIL3, TIPIN, MCM2, CXCL12, UGCG, SQOR, CCP110, PFAS, DEFA4, CENPN, SUV39H1, SCUBE2, TMEM158, GDF15, COL13A1, EPHA2, NCAPG, DDX11,
PHLDA1, DUSP6, KIF14, SPRY2, COCH, TFPI2, DSCC1, FKBP11, DBF4, OLFML3, AKAP12, TFF3, TCF4, BIRC5, ETV1, PDE4B, PRIM1, MCM10, STEAP1, SLC20A1, STX1A, CIT, ZEB1, YKT6, KIF18B,
LMNB2, IL1R2, CEACAM8, CDC25A, MAD2L1, IER3, FABP5, FOSL1, DKK1, TIMM9, SERPINB2, FEN1, ISL1, C5, BRCA1, PAX5, PMAIP1, CEACAM1, SPRY4, LTF, MCM3, CCND1, ABCC5, MLPH, RRM2,
DNA2, ASPM, CENPE, UBE2C, CDC6, POLR1G, TYMS, LIF, RGS2, ID1, MMP9, ARL4C, CXCL8, EXO1, CCNA2, POLE2, ELANE, CDK2, GINS1, CXCL1, IGFBP5, LIG1, TNC, NTS, GREM1,
SPRED2, MCM5, C7, ECT2, RAP1GAP, TCL1A, HP, DTL, NT5E, RFC4, CLC, ARG1, KLK11, PCLAF, PCSK1
